Gene set: BC-61-BE07_1uM
Species: Homo sapiens
Database: Harmonizome dataset NIBR DRUG-seq U2OS MoA Box Gene Expression Profiles
Description: Dose=1uM, Dithiipin-1,1,4,4-tetroxide analogue 7, Galanin GAL1 Antagonists targeting GALR1 (Novartis, 9947811)
Link: https://pubchem.ncbi.nlm.nih.gov/compound/9947811
Set type: drug perturbation
Association: gene-drug perturbation associations by differential expression of gene following drug perturbation
Measurement: gene expression by RNA-seq

Increased expression (1):
RPS29
